LJP006 PC3 24H-Y-39983-0.37
Homo sapiens, Enrichr library LINCS L1000 Chem Pert

Set type: genes differentially expressed after treatment with a drug or compound
Resource: https://clue.io/

Up-regulated or higher (39):
IDO1, CTSH, NPTX2, HLA-DQA1, OLFML2A, PLAC8, COL4A5, ACP3, SSBP2, BASP1, CCL8, CXCL10, FCER1A, BID, ALCAM, IFIT1, CXCL11, ADD3, GPR37, ECHDC2, EML3, ANPEP, TFF1, LGALS2, CA2,
AQP3, STEAP1, MPZL2, ZBTB18, PLAT, PEX11A, RGS5, ANXA1, CPVL, PRSS2, OBSL1, KCNJ2, SELENBP1, NPY1R

Down-regulated or lower (34):
- ACTA2 (actin alpha 2, smooth muscle)
- SPP1 (secreted phosphoprotein 1)
- KLF6 (KLF transcription factor 6)
- IGKC (immunoglobulin kappa constant)
- BMP2 (bone morphogenetic protein 2)
- VCAN (versican)
- IPO7 (importin 7)
- CTTN (cortactin)
- COL5A1 (collagen type V alpha 1 chain)
- IGHD (immunoglobulin heavy constant delta)
- ARG1 (arginase 1)
- POSTN (periostin)
- PAPSS2 (3'-phosphoadenosine 5'-phosphosulfate synthase 2)
- SETBP1 (SET binding protein 1)
- TMEM45A (transmembrane protein 45A)
- IRS2 (insulin receptor substrate 2)
- KCTD12 (potassium channel tetramerization domain containing 12)
- CCND1 (cyclin D1)
- BCHE (butyrylcholinesterase)
- MAGEA6 (MAGE family member A6)
- MAGEA3 (MAGE family member A3)
- RCBTB2 (RCC1 and BTB domain containing protein 2)
- CXCL8 (C-X-C motif chemokine ligand 8)
- EIF5 (eukaryotic translation initiation factor 5)
- DEFB1 (defensin beta 1)
- RAB31 (RAB31, member RAS oncogene family)
- PLCB4 (phospholipase C beta 4)
- WIPI1 (WD repeat domain, phosphoinositide interacting 1)
- RHOB (ras homolog family member B)
- STK32B (serine/threonine kinase 32B)
- RGS1 (regulator of G protein signaling 1)
- CITED2 (Cbp/p300 interacting transactivator with ED-rich tail 2)
- CD24 (CD24 molecule)
- SPRR1A (small proline rich protein 1A)
